Gene list: Myd88 Inducing Tlr2 Cd14 GSE70135 4
Species: Mus musculus
Database: Enrichr library RNAseq Automatic GEO Signatures Mouse
Study: GSE70135
Set type: genes differentially expressed between conditions of a GEO RNA-seq study

Up-regulated or higher (250):
Atp10b, Ppp1r36dn, Ppp2r3a, Lgals4, Ms4a8a, Ociad2, Acsbg1, Tmprss4, Clcn5, Sh3kbp1, Ggh, Bzw2, Galnt12, Prex1, Nlrc4, Raph1, Ehf, Rnf217, Atp6v1b2, Napepld, Scara3, Eps8, Cyp4f40, Pgm1, Urah,
Grhl3, Hacd4, Trex2, Ihh, Eps8l3, Cd44, Manba, Muc4, Sdc1, Prom1, Krt7, Galnt7, Tmc5, Liph, Lratd1, Rassf6, S100a1, Lrp5, Lipt2, Wars1, Otop3, Tacstd2, Shf, Slc4a7, Neurl3,
Ppip5k2, Ippk, Lrrc66, Cyba, Ripply3, Cdcp1, Otop2, Lama3, Mansc1, Zdhhc21, Cidea, Frk, Gpr55, Plekha2, Prr18, Myl7, Slc52a3, Prss32, Niban2, Ppp1r3b, Rgs17, Iffo2, Galnt1, C1galt1, Cideb,
Nfatc2, Myo6, Atp11b, Aadac, Krt12, Nt5e, Plscr1, Chmp1b, Man1a2, Prdx6, Cx3cl1, Coxfa4l3, Iqgap1, Cldn2, Tdg, Pir, Fgd6, Ncstn, Vtcn1, Sprr2a3, Nek6, Cpd, Tmem65, Nectin3, Ephx4,
Galns, Heatr5a, Degs2, Pmaip1, Kctd5, Klf5, Coro2a, Clu, Gsdmd, Tgif1, Pdia5, Las1l, Samd5, Rdh10, Gpa33, Itga3, Itga6, Pold3, Mafg, Bcl2l14, Kbtbd11, Serpinb5, St3gal4, Mup18, Ugt8a,
Enc1, Smpd3, Cdk19, Gkn3, Casp8, Tspan14, Kcne3, Adam9, Zfp704, Slc16a9, Cd9, Cblc, Cela1, Esrp1, Nr1i2, Gm10705, Synj2, Adam10, Epcam, C130074G19Rik, Cda, Tm9sf3, Cftr, As3mt, Gm34583,
Clint1, Golm1, Sh3rf1, Papss1, Fuca1, Dock11, Wfdc1, Reg1, Ptbp3, P2rx4, Plek2, Krt20, Ephb2, Tspan6, Adam28, Capg, AIM1, Lrrfip1, Sestd1, Ptgs2, Aspa, Tspan3, Clcn2, Ptprn2, Gss,
Slc16a3, Ly6d, Noxa1, Agmo, Rcc2, Rcbtb1, Gcnt3, Mgat5, Vopp1, Slc25a24, Avil, Wfdc18, Ints2, Itprid1, C77370, Fat1, Tirap, Il1r1, Sppl2a, Ggt6, Chsy3, Gpx2, F5, Gch1, Brca1,
Mgat4a, Capn5, Blnk, Dnajc10, Mmp28, Kcnk1, Sh3pxd2b, Tmem254, Pla2g4e, Galnt6, Unc5cl, Asz1, GM28046, B4galt6, Auts2, Bpifa6, Clmn, Bpifb1, Idh1, Spns2, Naip5, Il18r1, Pld1, Mal2, Atp6v0d2,
Ccdc25, Slc26a2, Smurf1, Pglyrp1, Mogat2, Sema4b, 2810459M11Rik, Ceacam1, Tmcc3, Hgfac, Paqr8, Serpina9, Rptn, Ibtk, Ccnd1, Nedd9, Mall, Slc6a9, Rnf183, Tmod3, Palmd, Eya2, Etv4, Gclc, Lpgat1

Down-regulated or lower (250):
Disp2, Syp, Lingo3, Plp1, Prlr, Tpm2, Mmrn1, Kank1, Necab2, Rbpjl, Uqcr11, Dnajb5, Gmpr, Pnkd, Cacng5, Asap3, Cpe, Ca4, Arhgdig, Slc18a2, Gabarapl1, Phox2b, Rspo4, Gcdh, Tbc1d8,
Tns1, Ghrl, Amotl2, Col4a3, Ndufb11, Tmem171, Gstz1, Actg2, Ky, Smarca1, Ghr, Palm3, Ndufb10, Cfl2, Gfra3, Anxa6, Gm2a, Flnc, Mapk4, Hsd17b10, Hapln1, Gprasp2, Enho, Hcar1, Slc8a2,
Tmem242, Entrep1, Coq8a, Slc25a4, Msrb2, Cdkn1c, Tmprss15, St8sia5, Scg5, Mpc2, Elmod1, Mylk, Tspyl4, Hdc, Prnp, Ahsg, Fnbp1, Mc4r, Ldb3, Sorbs2, Tnni3, C7, Arhgap22, Mccc1, Apoo,
Igkv9-124, Arhgef19, Sox10, Fah, Ptpro, Pgbd5, Zfpm2, Niban1, Gabra4, Rnf112, Gjd2, Ndufs3, Kcnma1, Mboat4, Slc2a4, Cbs, Creg2, Zfp449, Ak1, Popdc1, Pitpnm2, Tmx4, Fa2h, Kank2, Tmem161b,
Cblif, Hdgfl3, Sfxn3, Unc5a, Arl3, Adamts10, Fxyd6, Pnma8b, Gm11627, Kcna6, Cuedc1, Il11ra1, Rtl8b, Ntrk3, Acat1, Mcee, Col7a1, Tagln, Mcrip2, Slc29a4, Slc4a2, Hamp2, Nrbp2, Insrr, Prdx5,
Acsl1, Ppp1r12b, Mapk8ip1, Lrrn2, mt-Nd6, Scrn1, Gga2, Arx, Kyat3, Lpl, Map4k2, Dennd2b, Idh2, Spock1, Smtn, BC067074, Isyna1, Rundc3a, Ttc7b, Sync, Auh, Isl1, Atg16l2, Des, Celf3,
Hagh, Slc6a15, Popdc3, Ivd, Lgr5, Kcna4, Tmem59l, Chga, Ckb, Pdia2, Septin6, Tnfrsf19, Amigo3, Smarcd3, Enah, Cox7b, Osr1, Eef1a2, Gatd3a, Slc27a2, Cryab, Mesd, Scg3, Scgn, Nacad,
Inka2, Nfasc, Dmac2, Cyp2u1, Gc, Bckdha, Mypn, Cnn1, Arhgap29, Adcy7, Nat8f1, Nrsn1, Chst3, Ndufb9, Brsk2, Ndufa11, Col11a1, Cadps, Dtna, Adhfe1, Sez6, Rapgef4, Tmed6, Zcchc12, Aplp1,
Cpb2, Kirrel2, Synm, Chgb, Amy1, Chchd7, Kcnip3, Kcnk16, Amph, Gdap1l1, Sst, Bckdhb, Slc26a6, Akap8l, Cplx2, Smad9, Insm1, Rgma, Elovl2, Akt2, Resp18, Slc6a17, Fcrl2, Cd320, Eci1,
Rcan2, Tlcd1, Nrp1, Mgp, Mapk8ip2, Vwa5b2, Mturn, BC024139, Mtss2, Dtnbp1, Coxfa4, Col8a2, Prune2, Slc38a4, Socs2, Map1lc3a, Gm21981, Rai2, Carmil3, Hibadh, Bex1, Pabpc1l2b, Vegfb, Fbxl16, Thra
